LJP009 HEPG2 24H-GSK-2334470-0.37
Homo sapiens, Enrichr library LINCS L1000 Chem Pert

Set type: genes differentially expressed after treatment with a drug or compound
Resource: https://clue.io/

Up-regulated or higher (45):
SAMD4A, MYO6, MARCKSL1, CXCL14, HMGA1, ITPR3, NTS, TJP2, LPL, FOLR1, MRPS16, G0S2, LAMP5, GCNT3, TXNDC9, CYBA, SELL, ATP5MC3, ICAM2, MMD, IL6ST, SRPX, PLPP2, CCN1, MAN1C1,
SMAD3, RPS27L, QKI, PLAC8, TIMP4, LAPTM4B, RGS1, OAS1, SNHG32, LXN, COX5A, TCIM, DLC1, CXCL8, BMI1, PLAAT3, RELB, ADGRG6, DUSP6, COL9A3

Down-regulated or lower (56):
- ARL4C (ARF like GTPase 4C)
- AZGP1 (alpha-2-glycoprotein 1, zinc-binding)
- CASP8 (caspase 8)
- CD24 (CD24 molecule)
- CDC42EP3 (CDC42 effector protein 3)
- CEP55 (centrosomal protein 55)
- CPE (carboxypeptidase E)
- CRYBG1 (crystallin beta-gamma domain containing 1)
- CXCL9 (C-X-C motif chemokine ligand 9)
- DENND1B (DENN domain containing 1B)
- DPYD (dihydropyrimidine dehydrogenase)
- ERBB4 (erb-b2 receptor tyrosine kinase 4)
- HLA-DQA1 (major histocompatibility complex, class II, DQ alpha 1)
- HMGCS2 (3-hydroxy-3-methylglutaryl-CoA synthase 2)
- IGFBP6 (insulin like growth factor binding protein 6)
- IGL (immunoglobulin lambda locus)
- IPO13 (importin 13)
- JCHAIN (joining chain of multimeric IgA and IgM)
- KIT (KIT proto-oncogene, receptor tyrosine kinase)
- KLHDC10 (kelch domain containing 10)
- KLK5 (kallikrein related peptidase 5)
- KRT14 (keratin 14)
- KRT15 (keratin 15)
- MAN1A1 (mannosidase alpha class 1A member 1)
- MB (myoglobin)
- MKNK1 (MAPK interacting serine/threonine kinase 1)
- MMP2 (matrix metallopeptidase 2)
- NDRG1 (N-myc downstream regulated 1)
- NIT1 (nitrilase 1)
- NKX3-1 (NK3 homeobox 1)
- NMU (neuromedin U)
- NUSAP1 (nucleolar and spindle associated protein 1)
- PDGFD (platelet derived growth factor D)
- PDLIM3 (PDZ and LIM domain 3)
- PMM2 (phosphomannomutase 2)
- PON3 (paraoxonase 3)
- RPL31 (ribosomal protein L31)
- SCGB1D2 (secretoglobin family 1D member 2)
- SCGB2A2 (secretoglobin family 2A member 2)
- SEMA3C (semaphorin 3C)
- SNX7 (sorting nexin 7)
- SRD5A1 (steroid 5 alpha-reductase 1)
- SULF1 (sulfatase 1)
- TENT4A (terminal nucleotidyltransferase 4A)
- TFAP2B (transcription factor AP-2 beta)
- TM9SF3 (transmembrane 9 superfamily member 3)
- TMEM176A (transmembrane protein 176A)
- TMEM176B (transmembrane protein 176B)
- TMPRSS3 (transmembrane serine protease 3)
- TNNT1 (troponin T1, slow skeletal type)
- TPD52L1 (TPD52 like 1)
- TPM2 (tropomyosin 2)
- TRIB3 (tribbles pseudokinase 3)
- TTN (titin)
- WDR7 (WD repeat domain 7)
- ZNF395 (zinc finger protein 395)
